CPC019 MCF7 24H-BRD-K70714754-10.0
Homo sapiens, Enrichr library LINCS L1000 Chem Pert

Set type: genes differentially expressed after treatment with a drug or compound
Resource: https://clue.io/

Up-regulated or higher (34):
AASS, ACAA2, ADCYAP1, ADH5, ANGEL2, ATP6V0A1, ATRAID, AVEN, BCLAF1, CBLL1, CCND2, CEP104, CEP68, CFH, CLU, COPZ1, CYP51A1, DPM2, ELF5, ENSA, EPS15, IL16, MEAK7, MIA2, OPRM1,
PNP, PTK2B, RAD50, SIGLEC8, SPICE1, TAF1A, TPI1, UBQLN2, ULK2

Down-regulated or lower (32):
AASDHPPT, ADAM5, ADM, ADRB2, ANO10, ARRB2, ATP8B4, CDK16, CDT1, CES3, CNOT4, COL4A6, CTNND1, DAXX, DNPH1, DPY19L2P2, DUSP3, EED, EIF4EBP1, EML3, ERBB2, FOLH1, KHDC4, KIF14, KNOP1,
LSR, MTCL1, MYL9, PSME2, STAT5B, TNIP1, WNT6
